Organism: Homo sapiens
Source: Harmonizome dataset LINCS L1000 CMAP CRISPR Knockout Consensus Signatures
Set type: gene perturbation
Association: gene-gene associations by differential expression of gene A following perturbation of gene B
Measurement: gene expression by L1000 assay

Increased expression (249):
C7, TMSB15A, HBB, NR2F2, MECOM, HERPUD1, HS3ST1, G0S2, ZBTB18, STEAP1, ALCAM, FADS1, ADH1B, HOXC6, RBM3, ZDHHC6, PRDX2, ARL3, FMO3, CADPS2, FAM171A1, LGR5, VCAN, DCXR, CD302,
LTF, NPY1R, CPVL, NRGN, MNAT1, RPA3, BCHE, TFPI, ITM2A, CXCL12, KRT19, PCLAF, AOX1, SERPINF1, WFDC2, HSD11B1, IDH2, ALDH1A3, LOXL1, GAS1, PROM1, AQP9, PLAT, ZCCHC24, ITGB3BP,
LIMCH1, PPARG, C1orf174, CCP110, ANXA3, SRSF7, MAOA, RNF130, PLN, STXBP2, NRN1, CYP2E1, CRIP2, ITGAE, ENC1, PRKAR2B, TSPYL5, ADGRL2, NR2F1, CFH, NINJ2, KAZN, FHL1, PRKCB, ASPN,
PIN1, FPR1, MNDA, NPM3, GRB14, CD300A, TBC1D9, ACAT2, LSM3, RDX, ECHDC2, UAP1, FCGR2B, TFDP1, ARHGAP29, IGFBP5, RGS10, RFC5, PALMD, PPP1R1A, MEIS2, PTGS2, ANXA6, SOX2, LSM6,
NCAPD3, FCGR3B, ZNF274, KCND3, NUSAP1, NFIB, NME4, SEMA3C, ILK, CENPX, SLCO1B3, CST3, ALG5, S100P, ARID4A, TCIM, PPP3CB, ECM2, ADAMTSL3, EMP2, APIP, TOX3, POLE3, MDFIC, ACSL5,
LBR, FOXC1, NQO2, PRDX3, HSPA14, AGR2, SELENOT, FASN, EMP3, PDLIM3, RMI1, CDCA4, PTGER3, GPN3, RARRES1, CYP2B6, SLC44A4, DDX46, CSRP3, FCN1, RAPSN, ANOS1, PSD3, CRK, FZD6,
CYP1B1, IFT52, BMPR1A, GLTP, BIRC5, ADAM19, LMO2, PCNA, F8, RAC2, MTHFD1, CCL19, STK3, RSL24D1, TXNDC9, PDGFC, SPARC, GBE1, PSMA3, FEN1, EPHX1, OLFM1, UPK1B, TRMT5, SRPRA,
CFHR2, ADAM9, POLE2, PITPNC1, TMEM47, MARCO, FCGR2A, OIP5, PID1, PAFAH1B3, TESC, SIM2, MPC1, PTGIS, TSPAN6, FCHSD2, PRPF4, GNAS, CDC42, ICMT, GSTO1, CDC42EP3, CHSY1, ANXA10, THYN1,
FXYD6, RIOX2, ADRA2A, RNASEH2A, CDKN1C, CHRDL1, POLR2G, EFHC2, CDKN2C, LYVE1, HNMT, S100A12, PRMT1, BAD, GCHFR, CASP7, LSM2, GINS1, IGFBP2, PRKD3, GNAI1, CUEDC2, PIP4K2A, DDHD2, SEPTIN10,
TBC1D9B, DHFR, RAD54B, RPL10, THAP12, CLEC11A, ATF1, SH3GL3, PSMA2, CLGN, SIVA1, MAD2L1, NME5, PIK3R1, MLF1, CASK, GTF3A, NUP43, PCGF2, PPID, ADGRF5, RAF1, NTS, NUCKS1

Decreased expression (249):
KRT14, MAP7, HSPA1A, CHAC1, AKR1B10, IFI27, PEG10, TM4SF1, LGALS4, SIRT3, KRT16, DSP, SLC2A5, ECM1, CRCT1, PI3, CDKN1A, KLK5, FCGBP, CLTB, CA12, CALML3, KRT6B, KRT81, SERPINB2,
KRT17, S100A10, PDZK1IP1, UPP1, SERPINB5, S100A14, KLK10, ASS1, DSG1, ZFP36L2, HMGCS1, KRT6A, SPATA20, RELB, S100A7, SULT1C2, SPINK1, NDRG1, KRT5, DNAJB2, SIK1, KRT15, OPN3, MVP, CRYAB,
PERP, CDH1, SPRR1A, PRSS3, PARP12, HSPA2, MX1, PTHLH, SPRR2B, TTC39A, CRYBG1, AHNAK2, SPRR1B, CDH17, DLK1, CXCL13, NLRP2, VAMP8, NRCAM, IFI6, CRABP2, GAL, SLC75A1, ISG15, KLF6,
PIM1, CNOT4, TRAF3IP2, LAPTM4B, AGT, DSG3, INPP4B, HEPH, TPP1, ISG20, SOX9, JCHAIN, TGM1, SFN, PLVAP, SI, RNF128, AMDHD2, SLC16A1, TAX1BP3, TM4SF20, FGB, JUNB, PPP1R15A, DSC2,
HK1, TNFRSF21, CPA3, CHGB, C1QA, KLK11, SMPDL3A, SPINK4, MTCL1, C1QB, GBP2, ID3, ATF3, LGALS3BP, EFNA1, JUP, NEFM, CLCA2, PBXIP1, SLC3A2, GRN, IL32, SPINK2, LYPD3, FABP5,
PACSIN2, SUPV3L1, SAMD9, HOPX, TRIM29, INHBB, CADM1, SELENOP, TYMP, IER5, TNFRSF1A, GADD45A, XIC, LPIN1, GCG, RBM34, KRT1, TIPARP, MYO1E, SLC26A3, RHCG, LAD1, FABP1, PKP1, BSG,
MALL, WARS1, TMEM176B, DNAJC12, PGGHG, IRF9, MUC2, DHRS11, SCG5, EMP1, KANK1, CXCL11, FGFBP1, HERC6, STAT1, IGF1R, MEP1A, MUC13, MCL1, DYNC1LI2, ETHE1, EPB41L3, UBE2L6, H2AC6, CLCA1,
BIK, WASHC4, ACAA2, MARCKSL1, RNF19B, GSDMB, IGFBP6, IVL, BTG1, COL9A3, PRSS23, GCNT3, QPRT, PLEKHA5, NPC1, BAMBI, COL15A1, SPRR3, PLOD3, TRAPPC3, RRAGC, TARP, NEU1, SPINK5, CORO1A,
CXCL10, KLF10, FN1, PAEP, IFITM1, TTR, TP53I3, CES1, PGBD5, PLK1, IL1B, PPP1R14D, RFTN1, SERPINB1, CX3CL1, GPM6B, FAM117A, KLK13, ADARB1, ANXA13, CYP27B1, DUOX2, PLXNB2, ITGB4, IL1RN,
TSPAN15, GBA1LP, COL17A1, FOXF2, IFIT1, A2M, COL2A1, GSN, BMP2, SERPINB3, NRIP3, AFP, PTP4A1, LY6D, IFIH1, RNASET2, TFF1, BBOX1, IGSF1, HHLA2, CTSA, YBX3, H2BC5, NES

Gene set: ADAM28
ADAM metallopeptidase domain 28. This gene encodes a member of the ADAM (a disintegrin and metalloprotease domain) family. Members of this family are membrane-anchored proteins structurally related to snake venom disintegrins, and have been implicated in a variety of biological processes involving cell-cell and cell-matrix interactions, including fertilization, muscle development, and neurogenesis. The protein encoded by this gene is a lymphocyte-expressed ADAM protein. This gene is present in a gene cluster with other members of the ADAM family on chromosome 8. Alternative splicing results in multiple transcript variants. [provided by RefSeq, Jan 2015] (NCBI Entrez Gene Database, 10863)
Link: https://ncbi.nlm.nih.gov/gene/10863
